Organism: Mus musculus
Source: Enrichr library RNA-Seq Disease Gene and Drug Signatures from GEO
Set type: genes differentially expressed between conditions of a GEO RNA-seq study
Resource: http://www.ncbi.nlm.nih.gov/geo/

Up-regulated or higher (498):
Jcad, Abce1, Abi2, Acta2, Actb, Actg1, Actn4, ADSS, Afdn, Aff4, Ahctf1, Ahcy, Ahnak, Akap12, Akt3, Aldoa, Amph, Ankrd11, Ankrd17, Appbp2, Arf1, Arglu1, Arhgdia, Arid3b, Arpc2,
Aspm, Atad2, Atad5, Atp5f1a, Atp5f1b, Atr, Atrx, Aurkb, AW822252, Birc6, Bmp2, Bmpr1a, Bmpr2, Bnip3l, Bptf, Braf, Bsg, Btf3, Bub1, Ca4, Calm2, Canx, Caprin1, Cbx5, Ccdc47,
Ccdc88a, Ccnd2, Ccng1, Ccnl2, Ccnt2, Cct2, Cct4, Cct5, Cct7, Cd24a, Cd59b, Cdc27, Cdk6, Cenpe, Cenpf, Cep192, Cfc1, Chd1, Chd4, Ckap5, Clasp1, Clint1, Clk1, Cltc, Cmah,
Cnbp, Cnksr2, Cnot1, Comt, Copa, Cox7b, Csde1, Cse1l, Csnk1a1, Ctnnd1, Cul3, Nopchap1, Ferry3, Dab2, Dars1, Ddb1, Ddx5, Ddx6, Dek, Dst, Dstn, Dtl, Eef1a1, Eef1b2, Eef2,
Eif2a, Eif2s1, Eif2s3y, Eif3a, Eif3c, Eif3e, Eif4a1, Eif4a2, Eif4b, Eif5a, Eif5b, Emb, Enah, Eno1, Eno1b, Eprs1, Erdr1x, Ero1a, Ewsr1, Exoc4, Fam8a1, Fasn, Fat1, Fbxl20, Fn1,
Frmd4b, Fth1, Ftl1, Fubp1, Fxr1, Fzd7, G3bp1, Gapdh, Gdi2, Gigyf2, Gls, Glud1, Gm10123, Gm10163, Kpna2rt, Gm10240, Rps18-ps6, Gm10275, Gm10288, Gm10359, GM10718, GM10719, GM10721, Rps18-ps5, Gm12671,
Gm13370, Gm14391, Gm15459, Gm15500, GM15662, Gm15772, Gm17131, Gm17132, GM21897, Gm29013, Zbed6, Gm42927, Gm4366, Gm45038, Gm5641, Gnas, Gpatch8, Gpc3, Gpx3, Greb1l, H1f0, H2bc14, H3f3b, H4c4, Hba-x,
Hbb-bh1, Hdgf, Hdlbp, Helz, Herc1, Hjurp, Hmga1, Hmgb1, Hmgb2, Hmgn2, Hmmr, Hnrnpa1, Hnrnpab, Hnrnpc, Hnrnpu, Hsp90aa1, Hsp90ab1, Hspa4, Hspa8, Hspd1, Huwe1, Igf1r, Igf2bp1, Igf2r, Insr,
Ipo11, Ipo5, Ipo7, Ivns1abp, Kdm5a, Kdm5b, Kif11, Kif20b, Klhl24, Kmt2a, Kntc1, Kpna2, Kpnb1, Krt18, Lamb1, Lamc1, Larp1, Larp4, Lars2, Lbr, Ldha, Lin28a, Lpp, Lrp1, Luc7l2,
Luc7l3, Macf1, Magt1, Mapk1ip1l, Matr3, Mbtd1, Mcm6, Mdc1, Mdm4, Med1, Med13, Mest, Mga, Mid1, Mif, Mki67, Mpzl1, Msi2, mt-Nd5, mt-Nd6, Myadm, Mybbp1a, Myh10, Myh6, Myh7,
Myl4, Myl7, Myocd, Naca, Nap1l1, Nasp, Nbeal1, Nbr1, Ncapg, Ncoa4, Ncor1, Nedd4, Nf1, Nid2, Nipbl, Nisch, Noct, Nop56, Nop58, Npm1, Nucks1, Nucleolin, Nufip2, Nup153, Nup88,
Oga, Ogt, Otud4, P3h2, P4hb, Pa2g4, Pabpc1, Pafah1b1, Paics, Pakap, Pank3, Papola, Parp1, Pbx1, Pcm1, Pcna, Pdlim5, Pecam1, Peg3, Pfkp, Pfn1, Pgam1, Pgk1, Phf3, Phip,
Picalm, Pign, Gpi1, Pkm, Pkp2, Plod2, Podxl, Polg, Pou2f1, Ppfibp1, Ppia, Prpf8, Prrc2c, Prtg, Psmd12, Psme4, Ptbp1, Ptges3, Ptma, Ptpn14, Pwwp2a, R3hdm1, Rab1a, Rack1, Rad21,
Rad50, Ran, Raph1, Rbbp7, Rbm25, Rbm26, Rbm39, Rbm5, Rif1, Rpl10, Rpl10a, Rpl10a-ps1, Rpl11, Rpl13, Rpl13a, Rpl14, Rpl15, Rpl15-ps3, Rpl17-ps5, Rpl18, Rpl18a, Rpl19, Rpl22, Rpl23, Rpl23a, Rpl24,
Rpl27-ps3, Rpl27a, Rpl28-ps1, Rpl3, Rpl3-ps1, Rpl30, Rpl31, Rpl31-ps8, Rpl32, Rpl36, Rpl36a, Rpl37, Rpl37a, Rpl38, Rpl39, Rpl4, Rpl41, Rpl6, Rpl7, Rpl7a, Rpl8, Rpl9, Rplp0, Rplp2, Rps10,
Rps11, Rps13, Rps15, Rps15a, Rps16, Rps16-ps2, Rps17, Rps2-ps13, Rps20, Rps23, Rps23-ps1, Rps24, Rps25, Rps26, Rps27, Rps27a, Rps29, Rps3, Rps3a1, Rps4x, Rps5, Rps6, Rps6-ps4, Rps6ka6, Rps7,
Rps8, Rps9, Rpsa, Rsl1d1, Rsrp1, Rtn4, Sbf2, Serbp1, Setd5, Sf3b1, Sgo2a, Slc16a1, Slc25a36, Slc2a1, Slc2a3, Slc38a6, Slc39a10, Slf2, Slit3, Smarca5, Smc2, Smc3, Smc4, Smc5, Smchd1,
Smg1, Snrnp200, Snx5, Sos2, Sp1, Sparc, Sptbn1, Srrm1, Srrm2, Srsf1, Stxbp5, Sumo2, Supt6, Suz12, Tagln2, Taok1, Tasor2, Tcp1, Tead1, Tecr, Tmem131, Tmem72, Tnks, Tnks2, Tnpo1,
Tomm20, Top2a, Topbp1, Trp53, Tpi1, Tpm1, Tpp2, Tpr, Tpt1, Tpx2, Trim71, Trip12, Trp53inp1, Tuba1b, Tubb5, Tut4, Txnip, U2surp, Uba52, Ubap2, Ubap2l, Ubb, Ube2b, Ube4b, Ubr5,
Uhmk1, Usp34, Usp48, Usp9x, Utp14b, Utrn, Vdac1, Vim, Vps54, Wapl, Wdr26, Wnk1, Wsb1, Xpo1, Ybx1, Ybx3, Ywhae, Zdbf2, Zfp207, Zmat3, Zfp106, Zfp292

Down-regulated or lower (498):
Cracd Fstl1 Ptpn9 mt-Co1 Hmga2 Ppp1r3b Ttyh3 Ptprk Irx2 Plekha7 Impact Igf2 Rbms3 Fos Gm3194 Igdcc3 Ubr2 Hip1 Tmem181b-ps Sox6 Hdac9 Mex3a Cdkn1c Spcs3 Mfap1a
Baz2b Rab11b Prcp Dpysl5 Map1a Synpo2 Eps15 Ptprb Adcy6 Sephs1 Gm10182 Anxa5 Efnb2 Frrs1 Ncoa4-ps Sgpp1 Rps3a3 Casd1 Mims2 Esrrg Rassf3 Prdm1 Sox11 Map4k2 Gm3383
Il17rd Hcn4 Gm21092 Runx1t1 Dysf Ldlrad3 Lima1 Wdr1 Dact1 Cttnbp2 Adamts1 Oprk1 Hipk3 Angpt1 Rbm3 Hmgcr Fbn2 Psme1 Rtca Ptn Rnf144a Ppp1r10 Large1 Ankrd13a Arl5a
Nmral1 Sphkap Gm8113 Pttg1 Id3 Top2b Clcn5 Scube1 Nebl Tnc Slco3a1 Mdk Spast Tmsb10 Fzd3 Smarcd3 Atp2c1 Nr4a1 Mybpc1 Zfta Epb41 Idh1 Dbt Idh2 Cbl
Tceal8 Nhs Rps2-ps6 Vps26a Hivep1 Mtss2 Hes1 Ark2c Myo18b Corin Amotl1 Rps2 Tuba1c Map1b Filip1 Hnrnpa2b1 mt-Atp6 Frmd4a Id1 Tspan6 Fyco1 Mzt1 Gemin7 Capza1-ps1 Hnrnpdl
Arnt2 Azin1 Elk3 Antxr1 Gm3373 Lbh Camk2a 2900026A02Rik Ccn1 Strn Cyp51 mt-Co3 Trp53inp2 Ccdc141 Ca14 Celf2 Igfbp5 Gm10409 Gm10340 Unc45b Vcp AW551984 Mmp14 Ube2e3 Slit2
RP23-179K7 Armcx4 Mib1 Zfp984 Mpdz Hnrnpd Rps6ka2 Arl5b Capn7 4833439L19Rik Sik3 mt-Co2 Pcbp2 Kcnh2 Rasef Cemip2 2610005L07Rik Med12l Gm9625 Timp3 Fgd6 Ttn Cyria Slc38a2 Homer2
Rgs4 Rps13-ps1 Zc3h12c Dhx9 Ap1s2 Plekha8 Sorbs2 Dach1 Gyg1 Pdia4 Cnr1 Gm6311 Gtf2a1 Glo1 Ppp1r15a Mybpc3 Cilk1 Frzb Bmi1 Klhl4 Farp1 Epc1 Arhgap31 Ppargc1a Surf4
Mthfd2 Adam22 Slfn5 Ap1ar Sh3pxd2a Trim55 Cdk14 Lmo7 Ltbp1 Pdgfra Ak3 Zfp664 Osbpl1a Pdia3 Col6a2 Nrp1 Eef1g Hmga1b Hrc Hnrnpa0 Lrrc8b Pdia6 Asb4 Hmgn2-ps Tmem181a
Dusp1 Akap13 Ccdc88c Tgfbr1 Gpc6 Pcna-ps2 Sfrp1 Crabp1 Gm12191 Selenon Calcrl Nedd4l Phactr2 Lamtor3l Akap6 Lpgat1 Ptprm Calm1 mt-Nd2 Rbpj-ps3 Rps6ka3 Ppp1r9a Cbfa2t3 mt-Nd1 Syne2
Antxr2 Tmem14c Cacna1c Agpat1 Clstn2 Serp1 Id2 Tenm3 Pacs2 Alpk2 Add3 Stmn1 Ptprd Eif4g3 Ttc28 Rps7-ps3 Mid2 Shisa2 Mterf3 Col23a1 Btg1 Rnf38 Cacna2d2 Gm13237 Rcn2
1700025G04Rik Gns Slc7a3 Fnbp1l Tsc22d2 Sqle Trp53i11 Adamts12 Flrt2 Etv6 Kcnh7 Zmiz1 Gm8108 St6galnac3 Efr3b Fbxo32 Atf5 Tenm4 Cadm1 5830417I10Rik Plxna4 Eif4g2 Nfib Mtrnr2l7 Atp6-ps
Myl3 Gm3558 Rpl21 Wnt5a Ablim1 Nynrin Cpeb2 E130308A19Rik Armh4 Socs6 Slc7a5 Rps28 Spon1 Man1a2 Tmsb4x Dnph1 Tgfb2 Igf1 Ndn Pde3a Lrrc39 Cdh11 Afap1l1 Actc1 Sh3bgr
Slc15a2 Calu Mrc1 Gm7993 Zc3hav1l Slc1a4 Faxc Cttnbp2nl Vcan Fbn1 Fxyd6 Smim10l1 Lrrc8c Sfpq Setbp1 Zfand5 Itga9 Hspb7 Hmgcs1 Ppm1l Hmbox1 Mtch1 Myom1 Crebbp Fndc3c1
Zfp618 Klf6 Jun Cap2 Egr1 Smad2 Cacna2d1 mt-Nd4 Gm10036 Ubc Spen Ppp4r1 Mpped2 Gm2897 Rpl10-ps3 Ywhaz Camk4 Il6st Ank3 Washc5 Atp8a1 Dchs1 Tmem65 Rpl34-ps1 Rybp
Zfpm2 Dynlt1b Pik3r3 Gata5 Dbn1 Casz1 H2az1 Clip3 Cacna1e Nras Tbx20 Kif1b Plekha6 Hif1a Nrep Asb2 Ebf3 Xirp1 Scfd1 Gm3636 E2f6 Plxnd1 6820431F20Rik Sgk1 Cacna1d
Spin1 Rps3a2 Hdac1-ps Hcn1 Nfe2l3 Prkg1 Hspa5 Gm3411 Stox2 Marcksl1 Calr Cgnl1 Naga Smarcc2 Shisa6 Slc8a1 Sesn3 B4galt6 Dnaja1 Slc24a2 Eif5 mt-Cytb Hipk2 Ryr2 Ssbp2
Ckb Cdh5 Zfp992 RP23-74O12 C1galt1 Peg10 Tcp11l1 Mecp2 Tra2b Asap2 Fat4 Tnnt2 Amd2 Epha7 Ephb2 Atp2b1 Cdh2 Rps18 Zfhx3 Smad7 Aak1 Cpne3 Gm2974 Sh3kbp1 Qki
Ndst1 9530068E07Rik Prkca Slc3a2 Mmachc Ifrd1 Btbd9 Midn Sort1 Cd93 Edil3 Tbx3 Srsf3 Cth Fras1 Gm3020 Bche Srsf6 Glcci1 Tmem123 Nr6a1 Rpl15-ps2 Gm10406 Atp1b1 Dnmt3a
Ier2 Evl Marcks Maged2 Zfp503 Alcam Dnaaf9 Idi1 Ahcyl Arhgap32 Myo5a Fosb Flna Itga6 Gm13456 Neo1 Adam12 Zfp521 Tmed8 Plcb4 Cfl1 Ddt Rpl15-ps6

Gene set: Baf60c Cardiac precursor stage (D5.3) knockout GSE59383
Study: GSE59383
